Ifosfamide-143 mg/kg in Saline-Rat-Spleen-5d
Rattus norvegicus, Enrichr library DrugMatrix

Set type: genes differentially expressed in rat or human cells and tissues after a compound
Resource: https://ntp.niehs.nih.gov/drugmatrix/

Up-regulated or higher (277):
Rps3a, Glul, Abi3bp, Ehd2, Rere, Acp2, Selenow, Bri3, Sptbn1, Gpx3, Enpp2, Npc2, Hexa, Cav1, Pkig, Il18, Tyrobp, Tle5, Gpr88, Fuca1, Col2a1, Zfp219, Cp, Acaa2, Itm2c,
Ubl3, Sdhb, C1qa, Kcnj8, Flna, Hip1, Il33, Nedd4, Slc40a1, Dab2ip, Eif3h, Fat1, Septin4, Fcgrt, Ankmy2, Smpdl3a, Scn7a, Ybx1, Abca8a, Cotl1, Vegfa, Adamtsl2, Itgb2, Col6a1, Nr1h3,
Kdelr2, C1qb, Apobec1, Ccl6, Aldh3a2, Cxcl9, Lmcd1, LOC100910973, Plcg1, Slc48a1, Mgat4b, Coro1b, Rab11a, Mfge8, Wsb2, Cln6, Gnb1, Fads1, Fxyd2, Skap2, Csrp1, S100a13, Hmox1, Cops9, Pgm5,
Pttg1ip, Cd36, Ndufa5, Ak3, Cavin1, LOC100125365, Tst, Tgm2, Ldhb, Cct2, Lamtor2, Ltbp4, Gstt3, Myh11, Lgals3, Plbd2, Sulf2, Psme2, Tmem50a, Mrfap1, Cavin2, Olig1, Ninj1, Copb2, Asah1,
Lrp1, Ctsf, Ramp2, Gja1, Amfr, Pacc1, Mesd, Cib1, Dnase1l3, Paqr6, Kank1, Taldo1, Gng8, Mmp23, Lix1l, Fcna, Arl8b, Atp6ap2, Oplah, Ctla2a, Nid2, Hmgb1, Dennd6a, Ttyh3, Rnase4,
Tgoln2, Vps29, Ppp2cb, Cdh1, Hmgn1, Mgmt, Lrg1, Fabp4, Fam237a, Dusp3, Sparc, Selenop, Acsl4, Mocs1, Dpagt1, Chmp5, Gpnmb, C1qc, Cavin3, Marcks, Uap1l1, Igfbp3, Cxcl12, Adamtsl4, Nnt,
Apoe, Tmem256, Ostf1, Coprs, Rybp, Atp1b1, Ralb, Marcksl1, Reck, Htra1, Wdr1, Nrep, C19h1orf198, Ndufb8, Dpp4, Tagln, Txnip, Dpp7, Smpd1, Lamp1, Gpx8, Zfp36l1, Dync1li2, Hspa5, Fcgr3a,
Ddi2, Tagln2, Serbp1, Pcolce, Cxcl10, Baz1b, Gpihbp1, Colec12, Laptm5, Vim, Isyna1, Plaat3, Acp5, Vdac2, Plpp3, C1s, Spic, Gpsm3, Pik3cd, Calm3, Psmb3, Adgre5, Gsta3, Ece1, Tmed9,
Cd74, Osbpl9, Gstp1, Septin2, Cdc50a, Serpinb9, Fth1, Tns1, Rpl21, Cnn3, C2, Col6a3, Txn1, Unc93b1, Vsir, Cebpd, Phldb1, Fbln5, Cd63, Prdx1, Cstb, Hprt1, Cdipt, Mgp, Rcn3,
Akr1a1, Col4a1, Agrn, Fads3, Tspan3, Mtarc2, Clec4a3, Laptm4b, Tbc1d2b, Vcam1, Rarres2, Rassf4, Pnp, Slco2b1, Nfe2l2, Dlc1, Ndfip1, Dennd2b, Anxa1, Tsc22d1, Tmed7, Serping1, Acta2, Clu, Tmem204,
Gpm6a, Tmem51, Tpm2, Zeb1, Rps19, Ly86, Psma4, Sumo3, Arl2bp, Enc1, Cxcl11, Tmem176a, Phlda3, Timp2, Gngt2, Ndufb7, Hspa8, Gask1b, Clic5, Ndufa3, Atrnl1, Use1, Ppfibp1, Map4k3, Aif1,
Clic2, Eva1b

Down-regulated or lower (323):
Hmga2, Med1, Pecr, Glcci1, Btg2, Rab24, Sit1, Hnrnpa1, Fcmr, Cfl1, Rps5, Il2rg, Urod, Srm, Ldha, Smad5, Zfp36, Stmp1, Rps7-ps20, Evi2a, Abhd8, Jchain, Rack1, Minpp1, Ptpn18,
Hmgn3, Rpp14, Gsta2, Chd4, Eef1e1, Btf3, Pla2g1b, Nap1l1, Wipf1, Pkd2, Ca2, Ybx3, LOC641523, Trim28, LOC685548, Tmcc2, Ran, Alox15, Sypl1, Furin, Cdv3l1, Sf3b3, Eef1b2, Mta2, Nptxr,
Rmnd5a, Cdc25b, Fgl2, Nfe2, Faap24, Thada, Ypel3, Mrps5, Hemgn, Zcchc7, Npm1, Katnbl1, Cela1, Tuba1b, Kel, Dek, Gldc, Gclm, Rbm3, Prpsap2, Alad, Tcf7, Dhrs11, Akt2, Srsf5,
Hmgb2, Banf1, Scn4a, Ctbp1, Dhrs1, Kifc1, Smco4, Dnajc9, Tln2, Prg2, Gda, Prdx2, Arhgdib, S100a9, Fmnl1, Bst1, Rps15, Septin5, Ddx24, Cox5a, Cpeb4, Eef1g, Cnp, Hectd1, Rnf10,
Supt16h, Srd5a3, C17h6orf62-ps1, Nop53, Usp5, RGD1563521, Rpl10a, Lcp1, Shmt2, Prph, Snrpel1, Rai14, Dut, Snw1, Abcb10, Capn15, Stk10, Uhrf2, Cd53, Rsad2, Popdc2, C1h9orf40, Dusp7, Psme1, Ubr4,
Trak2, Baat, Rps17, Abtb1, Irf9, Alas2, Clps, Xab2, Glod5, Tln1, Sft2d1, Xpo7, Sp140, Mpp1, Rps11, Mybl2, Acyp1, Alpk3, Wbp2, Pkib, Rps10, Hk1, Bnip3l, Atp5mc2, Bpgm,
Notch2, Ppp1cc, Septin1, Rexo2, Tubb4b, Sf3b2, Mpst, Sub1, C1qbp, Rpl6, Serpini2, Rrm1, Nxt1, Cxxc5, Cdca4, Khk, Nedd8, Cyb561a3, Ptcd3, Atosb, Kcna2, Nlgn2, Zmynd8, Bcas2, Lage3,
Vps51, Nedd4l, Mau2, Stmn1, Arhgap45, Prc1, Snx3, Lsm5, Sltm, Gpcpd1, Gadd45a, Ldhal1, Slc6a18, Lyz2, Lsp1, Pfdn5, Eif4e2, Clta, Kcnn4, Ucp2, Usp7, Amy2-ps2, Myo9b, Clcn1, Blk,
Cblb, Dazap1, Sp110, Sycn, Hopx, Rrp7a, Hmbs, Tacr1, Anp32e, Ghdc, LOC120102456, Usp2, Rpsa, Rpl10, Fech, Hipk1, Macroh2a1, Sash3, Spon2, Emb, Copa, Arf5, Pabir1, Fnbp4, Stap1,
Papss1, Arhgap11a, Ndel1, Stradb, Cdk1, Fam117a, Tsc22d4, Dusp2, Ccl5, Arl5c, Mki67, Arhgef18, Slpi, Ifrd2, Tfrc, Creld2, Msl2, Cnot8, Tmem14c, Rpl23, Pgk1, Pcmtd2, Hdac1, Dapk1, Pld2,
Trim5, Mmp14, F5, Mag, Hip1r, Pcna, Pcyt1a, Lyl1, Rpl29, Cdca8, Cd48, Dennd4b, Ets1, Hnrnpf, Gdi2, RT1-Da, Rab8b, Cdkn2c, Srgn, Adi1, Cdr2, LOC366772, Smim14, Cd37, Ptprc,
Tardbp, LOC498277, Ccna2, Ibsp, Adora3, Isca1, Ptpn7, Tnf, Mkrn1, Fermt3, Ip6k1, Plac8, Snx5, Asic3, Rps20, Ube2b, Tp53, Slc25a3, Tubb5, Gypc, Atp5pb, Ypel4, Haus4, Helz2, ELA2,
Dohh, Strn4, RGD1561181, Incenp, Ptpn6, Tpm4, Il16, Sars1, Pip5k1c, Cpb1, Chst10, Srsf11, Cpa1, Pan3, Hrg, Mgat3, Cnppd1, Lrba, Ppp4r3a, Inhbe, Racgap1, Asxl1, Akap4
